Gene set: FSCN1
Organism: Homo sapiens
Source: Harmonizome dataset CM4AI KOLF21J CRISPRi Gene Perturbation Atlas
Set type: gene perturbation
Association: gene-gene perturbation associations by differential expression of gene A following perturbation of gene B
Measurement: gene expression by RNA-seq
fascin actin-bundling protein 1. This gene encodes a member of the fascin family of actin-binding proteins. Fascin proteins organize F-actin into parallel bundles, and are required for the formation of actin-based cellular protrusions. The encoded protein plays a critical role in cell migration, motility, adhesion and cellular interactions. Expression of this gene is known to be regulated by several microRNAs, and overexpression of this gene may play a role in the metastasis of multiple types of cancer by increasing cell motility. Expression of this gene is also a marker for Reed-Sternberg cells in Hodgkin's lymphoma. A pseudogene of this gene is located on the long arm of chromosome 15. [provided by RefSeq, Sep 2011] (NCBI Entrez Gene Database, 6624)

Increased expression (228):
P2RY2 DEGS2 GRXCR2 PCDHGB3 TNFSF15 SIRPB2 OR10A3 C8orf48 TMEM191B GJB2 LRRC52 TMEM151A WNT3A CEMP1 IGFL2 KLRK1 PLIN1 SPINK4 SPINK7 EPS8L3 MAGEA4 PON1 BTLA SLC22A13 RSPO1
TAS2R19 TRPC5OS HMX3 IKZF3 MYL7 RNF39 ABCA4 FGF7 RNASE9 PCDHGA11 WNT8B CLEC5A TLX3 ADAD2 ARSF SFTPB ZNF556 MROH2B OR2AJ1 UMODL1 CD68 TTLL8 ANKRD30A SLC22A11 SPATA31G1
FRG2C SPRR2A ABCC12 TRIM31 ADRB3 WNT16 GRAP KHDC1L KL CNTN6 ASB11 ALX4 C1orf232 CIMAP1B ZNF593OS SMIM35 CLEC20A CCDC187 TCIM HTD2 PCLAF MT3 LTK IL16 SCRT2
ZIC4 CYP3A4 ANXA13 LOC124900192 CCR6 EDAR MAP1LC3C PTPRH FOXD1 OVOL3 TLR1 LRRC73 C6 PPM1N RGS21 CELA2A CCR3 GJD2 SLC12A3 TBX4 TLR6 RAET1E OR6B1 TCEA3 HKDC1
CPA5 PAGE4 TRIM50 ENTPD8 DRD5 PCDHGA4 URAD TAT BCO1 F2RL2 TMEM204 CLDN34 FATE1 GRK1 GRK7 KCNS1 RESP18 HHLA2 KLF2 SLC7A9 HPX DSC1 MS4A2 IL19 TCAP
C1orf105 NMBR REG1A KCNA1 KCNA2 ADAM18 LMX1B LMX1A GOLGA8N CTSF CTSS TEKT3 TEKT1 ZCCHC12 KIAA1210 C20orf144 CFAP47 HK3 PLAC1 PRH2 LYZ OR52N2 GHRH SLX1A BPIFC
THEM5 CIB4 CIB3 ASAH2 TAS2R42 MLC1 HEPN1 OR10G3 NEUROD1 ASCL3 ASCL2 IL17B STOML3 NKPD1 MMP12 ANXA8 CMPK2 ITGBL1 NIM1K ABCA13 CPO DMTN CCL27 MR1 LPAR3
CAMTA1 CLDN15 TAF6L ACSL6 CPA6 COQ8B KCNJ8 PTGR1 C1GALT1 HMGXB3 KISS1 OR14A2 FANCD2 EIF5A2 TBC1D3L DNAJC24 PYCR2 RMND5A SDHAF3 NOP2 LOC124904542 ABCC9 ALDH1A2 LRP12 ZNF326
TMOD4 STX1B FNIP1 TMEM161B TMEM182 SP2 CBX5 POLE4 EIF2S2 CBY3 UBR3 ASMTL YTHDC2 R3HCC1L ZNF792 ERAL1 PRKX ZNF274 CUL7 MSRB2 KLHDC10 PEDS1 AGAP1 TPCN2 SPINK1
RAMP3 SNX15 CYCS

Decreased expression (111):
- MAGED4 (MAGE family member D4)
- STX6 (syntaxin 6)
- NCF2 (neutrophil cytosolic factor 2)
- PDGFRA (platelet derived growth factor receptor alpha)
- RNF213 (ring finger protein 213)
- GOSR1 (golgi SNAP receptor complex member 1)
- FOXJ1 (forkhead box J1)
- DPF3 (double PHD fingers 3)
- PDCL2 (phosducin like 2)
- RAD21L1 (RAD21 cohesin complex component like 1)
- CCDC68 (coiled-coil domain containing 68)
- FSTL3 (follistatin like 3)
- CACNA2D4 (calcium voltage-gated channel auxiliary subunit alpha2delta 4)
- DLX4 (distal-less homeobox 4)
- CDCP2 (CUB domain containing protein 2)
- SHISA3 (shisa family member 3)
- WNK4 (WNK lysine deficient protein kinase 4)
- FSCN1 (fascin actin-bundling protein 1)
- TAS2R46 (taste 2 receptor member 46)
- SLCO1C1 (solute carrier organic anion transporter family member 1C1)
- OLIG1 (oligodendrocyte transcription factor 1)
- PAX7 (paired box 7)
- CPNE5 (copine 5)
- B2M (beta-2-microglobulin)
- FAM216B (family with sequence similarity 216 member B)
- SLC2A9 (solute carrier family 2 member 9)
- H3C14 (H3 clustered histone 14)
- SMIM45 (small integral membrane protein 45)
- MEP1B (meprin A subunit beta)
- RIBC1 (RIB43A domain with coiled-coils 1)
- CCR5AS (CCR5 antisense RNA)
- RAC2 (Rac family small GTPase 2)
- ADRA2A (adrenoceptor alpha 2A)
- ZNF837 (zinc finger protein 837)
- ALKBH6 (alkB homolog 6, nucleotide demethylase)
- GNRHR (gonadotropin releasing hormone receptor)
- TWF1 (twinfilin actin binding protein 1)
- RGS11 (regulator of G protein signaling 11)
- LOC390937
- RAD51B (RAD51 paralog B)
- TMEM229B (transmembrane protein 229B)
- ZNF624 (zinc finger protein 624)
- KCNAB3 (potassium voltage-gated channel subfamily A regulatory beta subunit 3)
- FCER1G (Fc epsilon receptor Ig)
- TMEM43 (transmembrane protein 43)
- TMEM221 (transmembrane protein 221)
- KCNIP2 (potassium voltage-gated channel interacting protein 2)
- RAB3IL1 (RAB3A interacting protein like 1)
- LOC124902694 (uncharacterized LOC124902694)
- TNNI3K (TNNI3 interacting kinase)
- ASTN2 (astrotactin 2)
- FBXO48 (F-box protein 48)
- ZNF707 (zinc finger protein 707)
- MFSD8 (major facilitator superfamily domain containing 8)
- CDYL (chromodomain Y like)
- RAB4B (RAB4B, member RAS oncogene family)
- ZNF430 (zinc finger protein 430)
- RAD18 (RAD18 E3 ubiquitin protein ligase)
- TMEM131L (transmembrane 131 like)
- ACE (angiotensin I converting enzyme)
- SYTL5 (synaptotagmin like 5)
- F10 (coagulation factor X)
- BATF3 (basic leucine zipper ATF-like transcription factor 3)
- EMB (embigin)
- SLC35H1 (solute carrier family 35 member H1)
- ZNF569 (zinc finger protein 569)
- RETSAT (retinol saturase)
- KRT10 (keratin 10)
- RARRES2 (retinoic acid receptor responder 2)
- NEGR1 (neuronal growth regulator 1)
- TMEM128 (transmembrane protein 128)
- KCTD8 (potassium channel tetramerization domain containing 8)
- RHBDL1 (rhomboid like 1)
- FYB2 (FYN binding protein 2)
- CNTD1 (cyclin N-terminal domain containing 1)
- PDLIM2 (PDZ and LIM domain 2)
- ICAM4 (intercellular adhesion molecule 4 (Landsteiner-Wiener blood group))
- CA5B (carbonic anhydrase 5B)
- ASH1L (ASH1 like histone lysine methyltransferase)
- ANKRD54 (ankyrin repeat domain 54)
- NOP16 (NOP16 nucleolar protein)
- CUL9 (cullin 9)
- PDLIM5 (PDZ and LIM domain 5)
- SLC35F1 (solute carrier family 35 member F1)
- KCNS3 (potassium voltage-gated channel modifier subfamily S member 3)
- STK3 (serine/threonine kinase 3)
- ZNF184 (zinc finger protein 184)
- METTL2A (methyltransferase 2A, tRNA N3-cytidine)
- SDC4 (syndecan 4)
- ZNF33B (zinc finger protein 33B)
- BRAF (B-Raf proto-oncogene, serine/threonine kinase)
- VASH1 (vasohibin 1)
- ANKRD40 (ankyrin repeat domain 40)
- SERPIND1 (serpin family D member 1)
- TMEM18 (transmembrane protein 18)
- MARCHF6 (membrane associated ring-CH-type finger 6)
- BLM (BLM RecQ like helicase)
- XPA (XPA, DNA damage recognition and repair factor)
- CREB3 (cAMP responsive element binding protein 3)
- ELL3 (elongation factor for RNA polymerase II 3)
- LTB (lymphotoxin beta)
- SLC30A1 (solute carrier family 30 member 1)
- ARHGDIA (Rho GDP dissociation inhibitor alpha)
- CDHR3 (cadherin related family member 3)
- H2BC8 (H2B clustered histone 8)
- MAST4 (microtubule associated serine/threonine kinase family member 4)
- SPATA33 (spermatogenesis associated 33)
- RAB3A (RAB3A, member RAS oncogene family)
- ANK2 (ankyrin 2)
- PIGK (phosphatidylinositol glycan anchor biosynthesis class K)
- KANK3 (KN motif and ankyrin repeat domains 3)
